FOXQ1 SIRNA MDAMB231 HUMAN GSE79586 RNASEQ DOWN
Homo sapiens, ChEA3 benchmark signatures

Content: genes that go down after a single transcription factor is knocked out, knocked down or overexpressed (GEO study)

Genes (101):
MAGED1, IGFBP4, ADGRF5, DSP, MYBBP1A, PPME1, TGFBI, CDC42BPA, DKK1, PTP4A1, ARHGAP29, TMSB4X, GPRC5A, CEP55, TIMP2, TXNIP, VIM, SOX4, NEDD9, BMP4, TGM2, ITGB4, THBS1, MT-CO1, FSTL1,
VANGL1, EEF1G, TGFB2, HEG1, HLA-E, IFIT3, CALU, PLK2, PTMA, DUSP4, MTRNR2L12, FN1, RPS8, COL12A1, IFIT2, TRAM2, RPL13A, MT-CO2, TXNRD1, RPL11, PKM, LIMCH1, RPS4X, SPTBN1, PAK2,
MAML2, CAV1, AKT1, CCT8, SERPINB1, CCDC80, YIPF5, S100A6, ARNT2, CD55, EFEMP1, OSBPL3, MAT2B, NNMT, S100A4, ANXA8, ATP1A1, TIMP3, TACSTD2, CD59, HNRNPM, ZBTB38, CTNNAL1, EEF1A1, ANKRD1,
APP, PARP1, MARCKS, COL8A1, EIF6, MBNL2, CRIM1, CNN3, ANXA2, ANO6, KRT8, PHLDA1, TNFSF10, IGFBP7, HIF1A, DUSP6, SPTAN1, EDIL3, ANKIB1, NR2F2, KRT18, KRT7, PNPLA2, CUL4B, SUMO2,
HSPG2
